# BF-13-HM71_0.1uM

Organism: Homo sapiens
Source: Harmonizome dataset NIBR DRUG-seq U2OS MoA Box Gene Expression Profiles
Set type: drug perturbation
Association: gene-drug perturbation associations by differential expression of gene following drug perturbation
Measurement: gene expression by RNA-seq

Dose=0.1uM, 5-chloro-2-N-[4-[4-(4-methylpiperazin-1-yl)piperidin-1-yl]-2-propan-2-yloxyphenyl]-4-N-(2-propan-2-ylsulfonylphenyl)pyrimidine-2,4-diamine, ALK Inhibitors targeting ALK (Novartis, 59737752)

Increased expression (29):
RPL31, PPDPF, APRT, FBXW5, UBE2C, PQBP1, BLVRB, PGP, HSPB1, TIMP1, KRT81, KRT17, RERGL, DMAC1, ELOB, PSMC3, RPLP2, GALE, KRT18, GAPDH, RNASEH2C, PSMD12, CDC20, EIF5AL1, SLC3A2,
RPL37A, UBB, VPS28, RNF181

Decreased expression (19):
TAF1D, SRPK2, MARCKSL1, EMC10, SRFBP1, SLC66A2, DOCK6, VPS35, SPIDR, DAZAP2, ILF3, CEP70, RPL30, RAB5A, HIRA, SSRP1, COPA, IDS, E2F7

Link: https://pubchem.ncbi.nlm.nih.gov/compound/59737752
